# NDUFA8

Organism: Homo sapiens
Source: CM4AI KOLF21J CRISPRi Gene Perturbation Atlas, Harmonizome

Up-regulated genes (249):
ACE2, ACER1, ADRA2A, ADRA2C, AKNAD1, ANKS4B, AOPEP, AP3M2, APOE, APOF, ASMT, ASPA, ATOH8, ATP13A4, AURKA, AWAT1, B3GNT6, BANF2, BHLHA15, BRDT, BSND, BSX, C18orf63, C1orf162, C20orf202,
C3orf22, C9, C9orf152, CATSPER3, CC2D1A, CCDC172, CCDC83, CCNO, CDCP2, CHRM1, CIMAP1D, CIMIP4, CLDN23, CLEC19A, CLEC5A, CPA1, CPA5, CRYBB1, CSAG2, CST7, CTSF, CTXN3, CTXND1, CXCL1, CYP2A13,
DHH, DHRS9, DNAAF1, DNAH12, DNAI2, DOCK3, DYDC1, EDN3, EFCAB3, EFCAB9, ERAP2, ERVH48-1, FAM221B, FAM229B, FGF4, FIGNL1, FOXD1, FOXP3, FRAT1, FSIP2, FUT6, GALNT17, GASK1B, GHRH, GJB3,
GOLGA6C, GOLGA8K, GPA33, GPD1, GPR179, GPR21, GPR26, GRB10, GSDMA, GTF2E2, H2BC1, H2BC3, HMGCS1, HOXB3, HSPA8, HSPB6, HTR1B, HTRA4, IBSP, IER5L, IGFL3, IL12RB1, IL16, IL17REL, IL1B,
IL6, INSRR, ISL1, KCNA1, KIF1C, KLF1, KLF2, KLHDC8A, KLHL31, KLK11, KLK7, KLLN, KRT18, KRTCAP2, LANCL3, LARP1, LCP2, LEKR1, LOC124903317, LRRC43, LRRK2, LYZL4, MAGI2, MAST2, MCUB,
MIXL1, MMP12, MMP20, MOGAT1, MRPS33, MS4A13, MTTP, MUS81, MYZAP, NEU4, NFILZ, NKX6-2, NOXO1, NRIP1, NUAK2, NXPE1, NYX, OIT3, OPTC, OR2A7, OTOP2, PCDH1, PCDH8, PCDHGA12, PCDHGA2,
PCSK4, PDCD6IP, PFKM, PIH1D2, PLA2G2C, POU3F3, PPP1R14B, PRR15L, PRR4, PSMA8, PSORS1C1, PTGER2, PTGS1, PTH1R, PTK6, PXT1, QARS1, RAB40C, RAD21L1, RAD54B, RANBP3L, RAX, RBBP6, RBFOX1, RGCC,
RGPD3, RGS8, RIMBP2, RND2, ROPN1, ROPN1L, RPA2, RPL12, RPL21, RPL24, RPL26, RPL27A, RPL38, RPL39, RPS10, RPS28, RPS9, S100A11, S100A2, SCN10A, SCP2D1, SCPPPQ1, SCRG1, SEL1L, SELENOP,
SELL, SERBP1, SFTPA2, SIX2, SIX3, SLC12A8, SLC22A9, SLC25A32, SLC38A8, SLC6A17, SLC6A4, SLC71A1, SLX4IP, SMAD4, SNAPC3, SNCA, SNX18, SPEM3, SPRR1B, SRPK3, SSU72, TCL1A, TF, TFEC, THRSP,
THTPA, TIMM29, TLR4, TM4SF19, TMEM229A, TMSB4X, TOP2B, TPM4, TPPP3, TPTE, TRAPPC11, TRIM32, TRIM74, UGP2, USP26, USP38, VCX3A, VTCN1, WDFY4, WEE2, ZNF19, ZNF397, ZNF99, ZRANB3
